Organism: Rattus norvegicus
Source: Enrichr library DrugMatrix
Set type: genes differentially expressed in rat or human cells and tissues after a compound
Resource: https://ntp.niehs.nih.gov/drugmatrix/

Up-regulated or higher (300):
Acaa1b, Acaa2, Acadl, Acsl4, Acyp1, Adora3, Adra2b, Aif1, Akap4, Akr1b15, Akr1c14, Akr7a3, Alas1, Alb, Alpk3, Apoa1, Apoc1, Arf4, Asxl1, Atp5f1c, Atp5f1d, Atp5mc1, Atp5mf, Atp5pb, Atp5po,
Atp6v1f, Banf1, Bola1, Bri3, Bsg, Btf3, Bzw1, C1qbp, Calm2, Capn15, Ccs, Cd63, Cdc42, Cdk1, Cdk9, CES5, Churc1, Cib1, Cldn3, Cmbl, Cops9, Cox14, Cox7a2l, Cpt1a, Creg1,
Cstb, Ctsh, Ctsl, Cyb5a, Cyp2c6, Cyp3a18, Cyp3a23-3a1, Dapk1, Dctpp1, Ddc, Decr1, Dhrs1, Dnaja2, Dnajc15, Dph3, Dusp2, Dynll1, Ebpl, Eef1b2, Eif2s1, Eif2s2, Eif3g, Eif3h, Eif4a1, Eif4ebp1,
Emc3, Enpp2, Ephx1, Erlin1, Esd, Faap24, Fabp7, Fam162a, Farsb, Fkbp11, Fkbp1a, Fuca1, Fzd5, Gadd45gip1, Gch1, Gclc, Gclm, Gda, Gdf15, Gemin6, Glod5, Glyatl2, Gnpnat1, Gpnmb, Gpx2,
Grpel1, Gsta2, Gstm1, Gsta3, Gstp1, Gstt3, Hadh, Hdip1, Herpud1, Hikeshi, Hmga2, Hmox1, Hprt1, Hsd17b2, Hspa8, Hspb8, Hspe1, Ibsp, Id3, Immt, Inhbe, Ipo7, Isca2, Isyna1, Itpa, Jade1,
Jagn1, Jtb, Katnbl1, Kcna2, Kmt2b, Lage3, Lamp1, Lamtor2, Lcn2, Lyplal1, Lyz2, Mag, Manf, Map2k5, Mat2b, Mbl1, Mdh2, Mgmt, Mgst1, Mmp14, Mmp2, Mrpl17, Mrpl18, Mrpl32, Mrpl42,
Mrpl9, Mrps12, Mrps18b, Mrps33, Mrps35, Mrps5, Mrps7, Mtrf1l, Ndufa5, Ndufb11, Ndufb8, Nedd8, Nfe2l2, Nifk, Ninj1, Nlgn2, Nme1, Nme2, Npc2, Npm1, Nptxr, Nqo1, Nsa2, Nubp1, Nupr1,
Orm1, Pabir1, Papss1, Pbld1, Pdlim1, Pecr, Perp, Pfdn1, Pfdn5, Pgam1, Pld2, Pc, Polr2i, Pon1, Popdc2, Ppcs, Ppp1ca, Ppp4r3a, Prdx1, Prdx2, Prdx4, Prpsap2, Psma1, Psma2, Psma4,
Psma5, Psma6, Psmb10, Psmb3, Psmb4, Psmb7, Psmc4, Psmd13, Psmd6, Psme1, Ptgr1, Pts, Pxmp4, Rab11a, Rab5if, Rack1, Ran, Rbbp7, Rbis, Rbp1, Retreg1, Retsat, RGD1309362, RGD1563521, RGD1564906,
Rheb, Rnls, Rpl10a, Rpl12, Rpl13a, Rpl21, Rpl29, Rpl32, Rpl35a, Rpl39, Rps10, Rps11, Rps15, Rps17, Rps19, Rps20, Rps3a, Rps5, Rps6, Rps7-ps20, Rps8, Rpsa, Sar1b, Scn4a, Sdc2,
Sdf2l1, Sds, Sec11a, Selenoh, Selenow, Serpina10, Slc22a1, Slc25a20, Slc40a1, Smad5, Smim26, Smim7, Srm, Srxn1, Ssna1, Ssr2, Stmn1, Sult1b1, Sult1e1, Sult2a1, Tacr1, Tagln2, Tars1, Tbca, Tceal9,
Timcc, Tmem14c, Tmem205, Tmem256, Tmem50a, Tnf, Ttc1, Tuba1b, Txn1, Ube2v2, Ugdh, UGT1A6, Ugt2b15, Uqcc2, Uqcrc2, Uqcrh, Urah, Use1, Vdac3, Vps29, Vps51, Washc3, Wdr12, Wfdc2

Down-regulated or lower (300):
Abcc6, Acads, Acadvl, Acly, Acox1, Acox2, Acp2, Acsl1, Acsl3, Acss2, Adh1c, Adipor2, Adtrp, Ahcy, Aifm1, Akr1d1, Aldh3a2, Aldh6a1, Ammecr1l, Ankrd13c, Aox1, Apcs, Apoa2, Apoa5, Apoe,
Arap1, Arhgef19, Tat, Atp1b1, Atp5mc3, Avpr1a, Azgp1, Bckdhb, Bkgd, Bmal1, C13h1orf115, C3, C4bpa, C9, Ca3, Canx, Carhsp1, Cbs, Ccdc47, Ccl6, Cd14, Cd302, Cd74, Cdc50a, Cdh1,
Cdo1, Cfi, Chka, Cisd1, Clpx, Clu, Clybl, Cmtr1, Coa5, Comt, Copz1, Cp, Cpb2, Crot, Ctdsp1, Cth, Ctsc, Cxcl12, Cxxc5, Cyp1a2, Cyp2a2, Cyp2c11, Cyp2e1, Cyp2f4, Cyp51,
Cyp7a1, Dab2ip, Dcxr, Ddx6, Dgat2, Dhtkd1, Diaph1, Dmgdh, Dnase1l3, Dnpep, Dpp4, Dpys, Dynlt3, Ebp, Ece1, Echdc2, Echs1, Eef2, Ei24, Eif5, Emc10, Enpp3, Etfb, Ethe1, F10,
Fabp1, Fads1, Fads2, Fahd2a, Fasn, Fbp1, Fbxo7, Fbxo9, Fbxw5, Fcna, Fdft1, Fetub, Ftcd, Fth1, Furin, G6pc1, Gamt, Gbe1, Gc, Gck, Gckr, Gk, Glul, Gnmt, Grhpr,
Hacl1, Hal, Hao2, Helz2, Hibadh, Hmgcs1, Hnrnpk, Hnrnpm, Hp, Hrg, Hsd17b6, HSD3B, Hspa5, Idi1, Ier2, Insig2, Ip6k1, Irf2bpl, Itih3, Itih4, Kank1, Kctd6, Pnp, Kynu, Lamp2,
Lcat, Ldha, Ldhal1, Lhpp, Lipc, Lman1, LOC100125365, LOC120101643, Lrp1, Lypla2, Macrod1, Mal2, Maob, Map4k3, Mgat4b, Mpc1, Mpnd, Mrfap1, Mrps16, Msmo1, Mst1, Mtarc1, Mtarc2, Mvd, Mvk,
Napa, Ndufb10, Nfib, Nit2, Notch2, Nr1h4, Nrbp2, Nrep, Nsdhl, Nudt4, Oaf, Osgin1, P4hb, Pacc1, Pah, Papss2, Pck1, Pdia3, Pdia4, Pdia5, Pemt, Pex13, Pgap6, Pgk1, Pgrmc2,
Pigr, Pitpnb, Pkdcc, Plaat3, Plg, Plpp3, Pmpca, Pmvk, Pnrc1, Pon2, Ppp1r3c, Prelid1, Prodh1, Prodh2, Prph, Psmg1, Pttg1ip, Rab17, Rab29, Rarres2, Rbm8a, Rcbtb2, Reep6, RGD1561181, RGD1565157,
RGD1565889, Rida, Rmnd5a, Rnase4, Rnf10, Rnf130, Rpl6, RT1-Da, Sc5d, Scp2, Sdhb, Secisbp2l, Selenop, Sephs2, Serp1, Serpina11, Serpina3c, Serpina3m, Serpina3n, Serpind1, Serping1, Sft2d2, Shfl, Sigmar1, Slc10a1,
Slc19a2, Slc25a10, Slc25a25, Slc27a2, Slc2a2, Slc38a2, Slc39a8, Slc66a2, Slc6a13, Slco2b1, Smim14, Smpd1, Snw1, Snx3, Srd5a1, Srsf5, St3gal6, Stac3, Stard10, Sub1, Sult1a1, SULT1C1, Sumo3, Swi5, Sypl1,
Tent2, Tle5, Tm4sf4, Tmed9, Tmem150a, Tmem176a, Tmem53, Tollip, Tpt1, Tram1, Tsc22d1, Tsen34, Tsku, Tubb4b, Txnip, Ubqln1, Upb1, Vegfa, Vkorc1, Vtn, Wbp1l, Wbp2, Xpo7, Zfp36l1, Znrf1

Gene list: Modafinil-325 mg/kg in Saline-Rat-Liver-3d
